Organism: Homo sapiens
Source: Harmonizome dataset CMAP Signatures of Differentially Expressed Genes for Small Molecules
Set type: small molecule perturbation
Association: gene-small molecule associations by differential expression of gene following small molecule perturbation
Measurement: gene expression by microarray

Increased expression (100):
ABCA2 ABTB2 ACVR1B AMT ANKRD55 AP4S1 ARG2 ATAT1 ATP6V0E1 BCL2 CAMKK2 CCDC85B CCDC88C CD44 CDC42 CDO1 CGA CIDEC CREM CSF1 DAPK3 DGAT1 ELL2 ERP44 ESR1
FBXO22 FGGY FNTB GABPA GABRA4 GSPT1 HGF HIVEP3 HLA-DPB1 HMOX2 HNF1A HOMER3 INO80D IQCK KCNK10 LIMD2 LTB LTBP2 MAP1B MAP4 MAPK14 MBTPS2 MDM2 MFAP3 MICAL3
MLLT10 MLX MTARC1 MXD3 MYO1C NDRG2 NOL3 NPM3 NRP1 OR2F1 PAK1 PCNX1 PCSK6 PDLIM5 PENK PKNOX1 PLEK2 PMP22 PPP1R16B PRKAG2 PRKAR2A PRKCZ PTCRA PVR RAD50
RASGRP2 RBM19 RPS4Y1 SCLY SEL1L SFT2D2 SFTPB SHB SLC3A1 SOS1 SRSF7 SSH3 TMT1A TPM2 TRD TRIM62 TTPAL TUBA3C UBA6 UBE2I USB1 VAMP5 VN1R1 ZFPL1 ZNF93

Decreased expression (97):
- GPATCH2 (G-patch domain containing 2)
- XRCC3 (X-ray repair cross complementing 3)
- BMAL2 (basic helix-loop-helix ARNT like 2)
- EHD4 (EH domain containing 4)
- CILK1 (ciliogenesis associated kinase 1)
- CHKB (choline kinase beta)
- MILR1 (mast cell immunoglobulin like receptor 1)
- KLK5 (kallikrein related peptidase 5)
- GALNT6 (polypeptide N-acetylgalactosaminyltransferase 6)
- H2BC6 (H2B clustered histone 6)
- RHOC (ras homolog family member C)
- NEDD4 (NEDD4 E3 ubiquitin protein ligase)
- SIPA1 (signal-induced proliferation-associated 1)
- ELP6 (elongator acetyltransferase complex subunit 6)
- FLCN (folliculin)
- C3 (complement C3)
- ITGA2 (integrin subunit alpha 2)
- TPK1 (thiamin pyrophosphokinase 1)
- POLR3D (RNA polymerase III subunit D)
- BAHCC1 (BAH domain and coiled-coil containing 1)
- MBNL3 (muscleblind like splicing regulator 3)
- LRRC20 (leucine rich repeat containing 20)
- CASP7 (caspase 7)
- H2AC14 (H2A clustered histone 14)
- FILIP1L (filamin A interacting protein 1 like)
- HMGB3P1 (high mobility group box 3 pseudogene 1)
- CDK3 (cyclin dependent kinase 3)
- GPR183 (G protein-coupled receptor 183)
- H2AC13 (H2A clustered histone 13)
- RBM47 (RNA binding motif protein 47)
- TAOK1 (TAO kinase 1)
- ARHGAP4 (Rho GTPase activating protein 4)
- NTSR1 (neurotensin receptor 1)
- RABL6 (RAB, member RAS oncogene family like 6)
- KLHL21 (kelch like family member 21)
- HYAL3 (hyaluronidase 3)
- SGMS1 (sphingomyelin synthase 1)
- IFT81 (intraflagellar transport 81)
- GBF1 (golgi brefeldin A resistant guanine nucleotide exchange factor 1)
- ADGRE2 (adhesion G protein-coupled receptor E2)
- TRIP10 (thyroid hormone receptor interactor 10)
- FUT8 (fucosyltransferase 8)
- NIPAL2 (NIPA like domain containing 2)
- MAPKBP1 (mitogen-activated protein kinase binding protein 1)
- ZNF552 (zinc finger protein 552)
- SIRT6 (sirtuin 6)
- DYRK3 (dual specificity tyrosine phosphorylation regulated kinase 3)
- NUS1P3 (NUS1 pseudogene 3)
- XRCC2 (X-ray repair cross complementing 2)
- MAGEF1 (MAGE family member F1)
- SETD1A (SET domain containing 1A, histone lysine methyltransferase)
- EOGT (EGF domain specific O-linked N-acetylglucosamine transferase)
- HDAC5 (histone deacetylase 5)
- DRAM1 (DNA damage regulated autophagy modulator 1)
- AGO4 (argonaute RISC component 4)
- ZNF226 (zinc finger protein 226)
- TEDC2 (tubulin epsilon and delta complex 2)
- BICRA (BRD4 interacting chromatin remodeling complex associated protein)
- OCEL1 (occludin/ELL domain containing 1)
- FLJ21369
- CD83 (CD83 molecule)
- AACS (acetoacetyl-CoA synthetase)
- H4C11 (H4 clustered histone 11)
- ITPKB (inositol-trisphosphate 3-kinase B)
- FANCC (FA complementation group C)
- PGAP6 (post-GPI attachment to proteins 6)
- STEAP1 (STEAP family member 1)
- CLEC7A (C-type lectin domain containing 7A)
- SYNJ2BP (synaptojanin 2 binding protein)
- MYL5 (myosin light chain 5)
- CBL (Cbl proto-oncogene)
- FADS2 (fatty acid desaturase 2)
- AP5S1 (adaptor related protein complex 5 subunit sigma 1)
- GPHN (gephyrin)
- INPP5E (inositol polyphosphate-5-phosphatase E)
- BAHD1 (bromo adjacent homology domain containing 1)
- EPHX1 (epoxide hydrolase 1)
- NBEAL2 (neurobeachin like 2)
- CLCN6 (Cl-/H+ antiporter 6)
- ALG12 (ALG12 alpha-1,6-mannosyltransferase)
- KMT5A (lysine methyltransferase 5A)
- B4GALT2 (beta-1,4-galactosyltransferase 2)
- ATAD5 (ATPase family AAA domain containing 5)
- MLPH (melanophilin)
- SHPK (sedoheptulokinase)
- CRYBB2P1 (crystallin beta B2 pseudogene 1)
- GNA13 (G protein subunit alpha 13)
- QTRT1 (queuine tRNA-ribosyltransferase catalytic subunit 1)
- PIK3C2B (phosphatidylinositol-4-phosphate 3-kinase catalytic subunit type 2 beta)
- GPR22 (G protein-coupled receptor 22)
- C1orf54 (chromosome 1 open reading frame 54)
- RCAN3 (regulator of calcineurin 3)
- CUL9 (cullin 9)
- GTF2IRD1 (GTF2I repeat domain containing 1)
- PCTP (phosphatidylcholine transfer protein)
- TMEM134 (transmembrane protein 134)
- MAFG (MAF bZIP transcription factor G)

Gene list: fenbufen-2346
